# GSE234514,GSE234516 1 V 3 PALBOCICLIB HUMAN

Organism: Homo sapiens
Source: Enrichr library RummaGEO DrugPerturbations 2025
Set type: genes differentially expressed after treatment with a drug or compound
Resource: https://rummageo.com/

Up-regulated or higher (208):
NPIPB15, WDR90, RAD9A, CDH11, PGGHG, ANKRD36B, NPNT, COLQ, NPIPB3, RGPD2, CPE, FGB, ADAMTS13, PLGLB2, FKBP6, CFAP54, RSRP1, METTL17, NOXA1, SLC6A14, ZDHHC11, CENATAC, BCL2L15, CRYGS, LPIN3,
SULT1A3, NLGN3, NPIPB4, FSIP2, OR14J1, CEMP1, PLPPR2, ULK3, SCART1, AIFM3, GOLGA6L4, ZMYND8, AGAP4, HSF4, NPIPB7, SAP25, TPCN1, ATP6AP2, TMPRSS9, MYL5, NPIPB5, CDH18, IL18BP, AMH, OGT,
CYP2B6, LENG8, MMP12, POTEI, MAPK8IP3, NTN4, CCDC78, ATAD3B, LTB4R, COL7A1, DOK7, POMT2, MLXIPL, ACCS, LRRC14, ENTREP1, TIMP1, HTN3, CADM1, MAPK15, CDK3, TMEM45A, NKAIN3, NPIPA2, KIFC2,
RTEL1, ATG16L2, CCNL1, NPIPB9, MSANTD2, FBXW10B, PRSS53, RBM6, PABPC1L, FANCA, MICAL1, NPIPB12, POLE, RHBDF1, CHKB, RHPN1, NEIL1, MAB21L3, ODF2L, DDX11, LAMB1, NMNAT3, ANKRD18A, CCDC63, GNRH1,
COL11A2, SCIN, NPIPA3, DNM1, KCNT1, GASK1A, CPT1B, GRIN2C, COL27A1, PLEKHH2, TPM2, FBXL6, SLC27A2, AGAP9, SYCP2, TSPAN1, NT5E, GREP1, CCDC14, ADAM8, TRIM66, TMEM212, TBC1D3L, CSAD, PLXNA3,
CFAP70, LY6G5B, THBS3, BCO2, GPR132, HNRNPA1L2, CALML6, ALS2CL, ENO3, NPIPA9, NRP1, SYBU, TPTE, SLC23A3, APBB3, REC8, CATSPER2, KLK11, FTCD, GOLGA8A, NPIPB11, MROH6, RNF207, LIME1, EME2,
CYP2E1, PARP15, ABCA5, TTLL3, PAQR6, AGAP6, DPH7, MAP3K12, TAF1C, GPRASP1, HDAC6, DDX51, LDLRAD4, AGAP5, MYO15B, GTF2IRD2B, ITGA10, MICALL2, HSH2D, CCDC159, MAN2C1, STK4, KRTAP5-1, IDUA, MUC20,
CDK10, MAMDC4, TAS2R14, ENOSF1, CCNL2, PNPLA7, HCN3, CLCN6, DOCK1, PILRB, FAM193B, SLC16A7, NADSYN1, TNFRSF25, KCNAB3, ZMAT1, NPIPB2, MYLK3, LAMA4, PDE3B, ARHGAP11B, PRODH, SPG7, DOCK5, CDK5RAP3,
ZACN, TGFB2, ZNF692, IGFL4, CHTF18, C2orf92, CDSN, OR4F17

Down-regulated or lower (440):
CALM3 AP1S1 CBX1 TLE1 MAD2L2 VPS51 C8orf76 KCNH8 CENPB ZFAND3 NUB1 PRPS1L1 ATXN1L RUVBL1 FN3KRP UNC45A STARD7 SZRD1 PITX1 APPL1 MFHAS1 ENO1 WASF2 TSPYL1 CYFIP1
HDAC1 TUBA1B WDR45B VCP ALKBH5 AATF SPRYD3 FCF1 BORCS6 GIPC1 NR1H3 ZFPL1 SSNA1 HDLBP DEK STAU1 HBB SNX17 MYH14 NONO GNAI3 WDR82 DNAJB1 FRAT2 SORBS3
DCXR NMT1 LHPP TXNRD3 ABCF1 MED10 PARP1 WDTC1 UBXN6 ARHGAP35 EIPR1 NHERF1 PKM CTDSP2 CEBPA POLR2D SPHK1 TBCD DCTPP1 RNF26 FOXO4 CAPN1 CDKN2C GLYAT MRPS24
DDA1 POLR2E CHMP7 PRG2 LOC112694756 PGAM4 GRK2 NSF ACTR3B FOXO6 RAB3D VPS4B AGBL5 LIMK1 SALL2 FBXO27 ALYREF PLIN3 GALK1 NELFB ATG101 GNPDA1 FAM168B AARS1 MRPS16
HMGA1 CDCA4 TCF7L1 KCTD2 TYW2 SNX18 SHCBP1 MAF1 MARK2 MPG GAMT KPNB1 SSRP1 RAB5C REXO2 REXO4 REPS1 SF3B5 CSRNP1 MNX1 GRB2 COMMD7 DVL1 SARS1 MARK4
RAD23A PTPRA EGLN1 BSPRY TSC22D2 NABP2 EHD1 FKBP8 FADD TOP1MT STMN3 NOB1 NECAP2 PANX2 SNAPC2 VPS37C PPP2CB SPINDOC NR1H2 APEX1 LMNA TK1 DUSP9 PTRH1 CXXC5
FN3K FAM117A EIF4A3 NUDT3 NIBAN2 DEDD2 VGLL4 IMPDH1 MARCHF8 SOX2 REPIN1 BIRC5 CAVIN1 TUBB6 ARPC5 CCT7 CDC73 UCK2 C8orf33 RAB1B PTPN9 PTPN1 NCOA4 S100A9 MID1IP1
CIAO2B FUBP3 UBA1 ANKRD40 NOP53 MFAP1 POLE3 TAGLN2 TNFAIP1 HINT3 FLOT2 ILRUN SH3BP5L MAP2K1 HSPB1 PCCB PAK4 ZNF787 POLDIP3 OGDH GNB1 LRRC26 VTA1 HSPA1A RANGAP1
HSPA1B ZNF526 GTF2F1 PSMD2 LONP1 EFHD2 TMEM54 ETFB MAPKAP1 PFKP ZNF687 GID8 VAT1L PPP1R9B RHOA MAPRE1 RFC2 DDB1 HS1BP3 PFKL BCKDHA RAB7A PHAX DNPH1 USP22
UBE2K DUSP4 SNX3 UBALD2 DNAJC25-GNG10 WIPF2 SMARCD2 COPS4 UQCRC1 NACC1 EEF2 IRF2BPL GET3 VHL EIF4EBP2 SLC25A11 BNIP3L SMIM44 UBR7 DCAF12 NAA50 WBP11 TWF2 SMIM3 TPX2
ARF3 MSX2 ARHGEF35 ALAS1 HDAC5 MAGI1 NDUFS7 MCM7 MATK WWC1 SUV39H2 APEH TRAPPC9 LASP1 MXI1 PHF13 API5 PALM ADISSP SMARCC1 GRK6 NRGN UGDH CHTF8 KLF10
HSD17B10 EEF1A2 HDGF SDHA CCDC9 ZBTB7A PDAP1 TMPO EIF5AL1 WDR1 RPL13A BTG2 SLAIN2 AP1B1 FBXW11 UBB THRA SNX12 GLTP AP2A1 MDH2 TRAPPC5 USP5 LDHD PFN2
TNIP1 PEX5 BRK1 SH3BGRL2 ARPC1B EFTUD2 THOC3 ZNF581 CDCA7L CCDC124 PPP2R2C RXRA KIF3B SETD7 SAE1 AZIN1 YBX1 ASRGL1 PHB1 UBE3C PRRC2A ZFP91 ADPRHL1 DCAF11 GPN1
IL17RE PFKFB4 DCAF7 GNB2 MAP7D1 ATP6V1B2 KIAA1143 CLPP MRPL36 MEX3D TSC22D4 CDCA5 SND1 NQO1 SEPHS1 STK32C ACTN4 SENP3 LRRC58 ZNF622 NDRG1 ASH2L TJP3 AP2M1 BAIAP2
AMZ1 GUK1 PDZD2 PWWP2B BLMH QNG1 SUCLG2 CLIC3 PABPC1 MCM6 UBL4A FBXO17 UBE2M C7orf25 DDX54 DRAP1 ETF1 EIF3A CHCHD5 KLHDC3 DNAAF3 SRP68 BAD LAGE3 CCNI
VTI1B CCDC85B NPM3 UBE2E2 BRD3 PELO AK4 GNL1 TPM3 MFN2 STIP1 HSPD1 IMPA2 WWTR1 YWHAZ TALDO1 LMNB2 KBTBD4 EIF4H TTC9 PKN1 LAD1 CYTH3 NCK2 PDF
MRPL37 PITPNC1 SHC1 HNRNPUL1 PIAS4 RPL28 MRPL49 RNF4 TSEN34 PRKAR2A ZFP36L1 WBP2 DYNLL2 RTCB SQSTM1 CCNY FPGT-TNNI3K RPS9 GCC1 USP32 HILPDA ABI1 CBX6 BCAS3 H1-0
RAP1GAP ZSWIM4 DPCD ALDH1B1 B4GALT2 FGD1 NUDT18 BAHD1 PYCR1 CSDE1 DNPEP TAC4 PLEKHF1 GSR LSM14A

Study: GSE234514, GSE234516
